AROCLOR-1260
Homo sapiens, Enrichr library LINCS L1000 Chem Pert Consensus Sigs

Set type: genes differentially expressed after treatment with a drug or compound
Resource: https://maayanlab.cloud/sigcom-lincs/#/Download

Up-regulated or higher (247):
A2M, ABCC5, ACP6, ADO, AGGF1, AKR1C3, AKT3, ALDH1A2, ALDH7A1, ANO10, ANPEP, AP1S2, AP2M1, APOBEC3G, ARHGAP25, ARMCX2, ARMCX6, ARPC1A, ARPC5, ASCC1, ATN1, ATP9A, BAALC, BEX3, BEX4,
BHLHE41, BTBD3, BTNL8, CA2, CAD, CAMK2N1, CASP10, CCNG1, CD14, CD200, CD34, CD74, CD9, CDK2AP1, CDKN2C, CEACAM1, CEACAM7, CIAO3, CKB, CLCA1, CLCA4, CLEC2B, COL4A6, COPS7A, CPE,
CPS1, CRK, CTSS, CUL4B, CX3CL1, CXCL10, CXCL11, CXCL13, CXCL3, DHRS9, DLD, DPF2, DYRK4, E2F2, EGR1, EGR2, EMP1, ENO2, EPHB2, EPS8, ERAP2, ESR1, ETHE1, EVI2A, F2R,
F2RL1, FABP1, FAF1, FAM171A1, FCGR2A, FEZ1, FN1, FOXG1, FST, FUCA1, GALNT12, GBP1, GFAP, GLUL, GMDS, GNAS, GPX1, GSN, GSTM3, GSTO1, GYPC, HACD1, HERPUD1, HEXA, HEY1,
HLTF, HMGCL, HMGCS2, HOXA5, HOXB7, HSD17B11, HUWE1, ID3, IFI16, IFI44, IFI44L, IFIT1, IGFBP2, IL13RA2, IRS2, ITGAE, ITM2C, JADE2, JAM3, KCNN4, KIF1B, KIF5C, KLHL9, KRT17, LAMC2,
LAMP3, LAPTM5, LCP2, LHFPL2, LMO2, LMO4, LYL1, MAGEA12, MAGEA3, MAGEA6, MAGED2, MAL, MALL, MAMLD1, MAP4K4, MAST4, ME2, MEP1A, MIA, MRPS16, MS4A12, MSX1, MT1E, MT1F, MT1G,
MT1H, MT1HL1, MT2A, MX1, MYB, NCAPD2, NCK1, NFKB1, NFKBIA, NOTCH1, NR3C1, NRCAM, NUP85, OLFM4, OXA1L, PAK1, PCNA, PELI2, PFKP, PGAM1, PGF, PGGHG, PHB2, PITPNC1, PLA2G2A,
PLAT, PLCB1, PLP1, PLTP, PRAME, PRKCA, PRSS21, PTH2R, PYGB, RAMP1, RARRES1, RBM23, RBPJ, RELB, RGS10, RNASEH2A, RNASET2, RNF130, RPP38, RPS5, RRS1, RSAD2, RTP4, S100B, SATB2,
SCRG1, SERPINA1, SERPINA3, SERPINA5, SH3BGRL, SH3GLB1, SH3TC1, SI, SLA, SLC26A2, SLC26A3, SLC2A5, SMAD1, SMC1A, SNX11, SNX5, SPHK1, SPINK2, SPON1, SRGN, ST18, ST6GALNAC2, SULT1B1, TAB2, TACC3,
TBC1D1, TCF12, TENT5A, TFDP2, TFPI2, TIMM9, TIMP3, TMEM140, TNFSF10, TNIP1, TRIP6, TSPAN7, TYMS, UGT2B15, UGT2B17, USP18, VSIG4, WASF2, ZEB1, ZG16, ZIC1, ZNF185

Down-regulated or lower (247):
ABCA12 ABCC3 ACSL1 ACTA1 ADAM9 ADAT1 ADGRF5 ADGRL2 ADM AGTR1 AHNAK2 AKR1B10 ALDH3A1 ANXA4 ANXA9 APLP2 AQP3 ARG1 ARHGAP29 ARL5A ASPN ASS1 ATP6V1G1 AZGP1 BANK1
BMP4 BSPRY BTG1 C7 CALML5 CCN1 CD36 CDH1 CDS1 CDSN CEMIP2 CHAC1 CHN1 CITED2 CLDN10 CNTNAP2 COL10A1 COL11A1 COL14A1 COL3A1 COL4A3 COXFA4L2 CRIM1 CRIP1 CST1
CST6 CTSV CUTA CXCL12 CXCL14 CYB5A CYCS CYP1B1 CYP2J2 CYP51A1 DBI DCN DDX3Y DEFB1 DEGS1 DEPTOR DHCR24 DIO2 DIPK1A DPP4 DPYSL2 DSC1 DSG1 DUSP4 EFR3A
EGLN3 EIF1AY ELOVL4 ENAH EREG EXT1 EZR F12 F3 FAM149A FGG FGL1 FILIP1L FLG FMO3 FTH1 FUBP3 G0S2 GABBR1 GAL GALNT11 GAREM1 GCH1 GDF15 GLS
GOLGA8A GPATCH8 GSTT1 GTPBP8 HACD2 HLA-DQA1 HLA-DQB2 HMGB3 HMGCS1 HMGN3 HOMER3 HSD17B6 HSDL2 HSPB8 IARS2 IDI1 IKBKE IL20RA IMPA2 IPO13 ISCA1 ISL1 ITGA8 KCNE4 KDM5D
KLF2 KRT2 KRT23 KRT8 LBH LCE2B LIMCH1 LPAR2 LSM5 LY6E LY6G6C LYN LYPLA1 MAPK13 MDK ME1 MRPS2 MSMO1 MTCL1 MTRR MUC5AC NBEA NES NLGN4X NNMT
NOTCH2NLA NSDHL NUDT9 NXN OBSL1 OLR1 OPN3 OSBPL10 OSMR PAEP PAK1IP1 PAX5 PBX3 PDGFRL PDLIM5 PDZK1IP1 PELI1 PERP PIPOX PIR PLAAT3 PLAAT4 PLK2 PLPP2 PLPPR4
PLS3 PPL PPM1H PRKCI PSPH PTPN13 PYCARD RABGGTB RAP2B RAPGEF5 RARRES2 RBM15 RGS16 RND3 RORA RPS4Y1 RRM2 RTN1 RTN2 S100A11 S100A7 S100A8 SCAF4 SCGB1D2 SCGB2A2
SDC1 SEMA4C SERPINB5 SH3YL1 SIX2 SLC30A1 SLURP1 SMPDL3A SPCS3 SPP1 SPRY4 SQLE SRD5A1 SRPK1 STEAP3 SUPV3L1 SYBU TARDBP TBC1D30 TBC1D9 THBS2 THY1 TM7SF2 TMC5 TMEM45A
TOB1 TOX3 TRA2A TRIM16 TSPYL5 TTN TUBB2A TUBB2B TUFT1 TXN TXNDC9 TXNIP UBE2N UFM1 UGCG USP9Y VEGFA WASF1 WASHC4 ZBTB18 ZNF544 ZNF586
